Organism: Homo sapiens
Source: Enrichr library LINCS L1000 Chem Pert
Set type: genes differentially expressed after treatment with a drug or compound
Resource: https://clue.io/

Up-regulated or higher (124):
AAGAB, ABHD6, ACD, ACLY, ADRA1A, ANKRD12, APMAP, APOOL, ARHGAP11A, BRD3OS, CA3, CCDC86, CCND1, CCNE2, CDH3, CEND1, CEP76, COCH, COPS7B, COPS8, CPD, CTSL, CYP51A1, DBI, DCAF11,
DDX28, DDX4, DECR1, DICER1, DMWD, DTNA, DTX2, EDEM1, ETS1, EXT1, GABPB1, GPATCH8, GSAP, HAVCR1, HAX1, HNRNPA3, HTR5A, HUNK, HUS1, IBTK, IDH3A, IDUA, IGFBP1, IGHM, IGHMBP2,
IL12A, IL13RA1, IL16, IL22RA1, INPP5B, INTS9, ITGA2, ITGA2B, ITGA5, ITGA6, ITGB1BP1, ITPR1, JUN, KAT8, KATNA1, KDM4A, KDM5B, KIF17, KIF22, KNG1, LIMCH1, MAP2K2, MARS1, MEIS3P1, MLEC,
MT1G, MTMR7, MYCBP2, NBR1, NCR1, NCR3, NEU2, NR4A3, NRF1, NRP1, NRXN2, OCEL1, ORC1, P2RY2, PATJ, PCBD1, PCNA, PHC1, PHKA1, PIP, PIP4K2A, PITX3, PLCE1, POLR2I, PPFIBP2,
PPIA, PPIC, PRDM1, PRPSAP2, PSMD10, PTPN21, PWP1, PYGL, RTN3, SEC63, SRCAP, TALDO1, TANC2, TAPBPL, TBC1D1, TBX2, TCF12, TCP11L1, TP53AIP1, USP15, WASHC3, XK, ZBTB24, ZNF10

Down-regulated or lower (84):
- AKR1C1 (aldo-keto reductase family 1 member C1)
- BTC (betacellulin)
- DYNC2LI1 (dynein cytoplasmic 2 light intermediate chain 1)
- DENR (density regulated re-initiation and release factor)
- GOLPH3L (golgi phosphoprotein 3 like)
- RAB27A (RAB27A, member RAS oncogene family)
- DEPDC5 (DEP domain containing 5, GATOR1 subcomplex subunit)
- PLXDC1 (plexin domain containing 1)
- EHMT1 (euchromatic histone lysine methyltransferase 1)
- ARHGAP25 (Rho GTPase activating protein 25)
- ESRRA (estrogen related receptor alpha)
- DHRS2 (dehydrogenase/reductase 2)
- AMZ2 (archaelysin family metallopeptidase 2)
- ESS2 (ess-2 spliceosome associated protein)
- CPS1-IT1 (CPS1 intronic transcript 1)
- BABAM2 (BRISC and BRCA1 A complex member 2)
- EIF1AX (eukaryotic translation initiation factor 1A X-linked)
- CRLF2 (cytokine receptor like factor 2)
- HHEX (hematopoietically expressed homeobox)
- BLOC1S1 (biogenesis of lysosomal organelles complex 1 subunit 1)
- ADAMTS2 (ADAM metallopeptidase with thrombospondin type 1 motif 2)
- NOSIP (nitric oxide synthase interacting protein)
- ABHD5 (abhydrolase domain containing 5, lysophosphatidic acid acyltransferase)
- ARTN (artemin)
- ACO2 (aconitase 2)
- BIN1 (bridging integrator 1)
- HCG4 (HLA complex group 4)
- ACSBG1 (acyl-CoA synthetase bubblegum family member 1)
- SLC38A6 (solute carrier family 38 member 6)
- ASAP3 (ArfGAP with SH3 domain, ankyrin repeat and PH domain 3)
- CHERP (calcium homeostasis endoplasmic reticulum protein)
- CD6 (CD6 molecule)
- BMP2K (BMP2 inducible kinase)
- CALM1 (calmodulin 1)
- COL8A1 (collagen type VIII alpha 1 chain)
- EPB41L2 (erythrocyte membrane protein band 4.1 like 2)
- ATRX (ATRX chromatin remodeler)
- CBL (Cbl proto-oncogene)
- HEG1 (heart development protein with EGF like domains 1)
- ASMT (acetylserotonin O-methyltransferase)
- APOC4 (apolipoprotein C4)
- CIB2 (calcium and integrin binding family member 2)
- SSTR3 (somatostatin receptor 3)
- DIAPH1 (diaphanous related formin 1)
- CCL5 (C-C motif chemokine ligand 5)
- GHITM (growth hormone inducible transmembrane protein)
- SIKE1 (suppressor of IKBKE 1)
- ERG (ETS transcription factor ERG)
- RNMT (RNA guanine-7 methyltransferase)
- C9 (complement C9)
- GDI2 (GDP dissociation inhibitor 2)
- CLDN7 (claudin 7)
- DNAL4 (dynein axonemal light chain 4)
- ZNF821 (zinc finger protein 821)
- CHKA (choline kinase alpha)
- GABRA4 (gamma-aminobutyric acid type A receptor subunit alpha4)
- ZNF83 (zinc finger protein 83)
- SRGN (serglycin)
- SLC30A10 (solute carrier family 30 member 10)
- HADHB (hydroxyacyl-CoA dehydrogenase trifunctional multienzyme complex subunit beta)
- SLC22A1 (solute carrier family 22 member 1)
- TNFRSF4 (TNF receptor superfamily member 4)
- BLNK (B cell linker)
- ZNF91 (zinc finger protein 91)
- AP3S2 (adaptor related protein complex 3 subunit sigma 2)
- DNAJC16 (DnaJ heat shock protein family (Hsp40) member C16)
- CGREF1 (cell growth regulator with EF-hand domain 1)
- CD207 (CD207 molecule)
- CSTF2 (cleavage stimulation factor subunit 2)
- B3GALT1 (beta-1,3-galactosyltransferase 1)
- CCNF (cyclin F)
- DKFZP547G183
- ASGR2 (asialoglycoprotein receptor 2)
- ATP5PD (ATP synthase peripheral stalk subunit d)
- BRD4 (bromodomain containing 4)
- PLXNA1 (plexin A1)
- ZNF862 (zinc finger protein 862)
- EHD1 (EH domain containing 1)
- CBFB (core-binding factor subunit beta)
- CCDC92 (coiled-coil domain containing 92)
- CHI3L1 (chitinase 3 like 1)
- CCNL2 (cyclin L2)
- CASP10 (caspase 10)
- CNTNAP1 (contactin associated protein 1)

Gene list: CPC016 A549 6H-ketanserin tartrate hydrate-10.0
